Gene list: GSE242290 1 V 6 GLUTATHIONE HUMAN
Species: Homo sapiens
Database: Enrichr library RummaGEO DrugPerturbations 2025
Study: GSE242290
Set type: genes differentially expressed after treatment with a drug or compound
Resource: https://rummageo.com/

Up-regulated or higher (22):
- OGN (osteoglycin)
- CLSTN1 (calsyntenin 1)
- ANXA8L1 (annexin A8 like 1)
- CFAP20DC (CFAP20 domain containing)
- SLC34A2 (solute carrier family 34 member 2)
- CFAP221 (cilia and flagella associated protein 221)
- LAMC3 (laminin subunit gamma 3)
- FUZ (fuzzy planar cell polarity protein)
- SSX2B (SSX family member 2B)
- DDX4 (DEAD-box helicase 4)
- PEMT (phosphatidylethanolamine N-methyltransferase)
- FOXG1 (forkhead box G1)
- CADM1 (cell adhesion molecule 1)
- PDE10A (phosphodiesterase 10A)
- TSPAN12 (tetraspanin 12)
- FAM187A (family with sequence similarity 187 member A)
- FZD10 (frizzled class receptor 10)
- ATP2B4 (ATPase plasma membrane Ca2+ transporting 4)
- BMP7 (bone morphogenetic protein 7)
- HOXC10 (homeobox C10)
- C13orf42 (chromosome 13 open reading frame 42)
- PRR27 (proline rich 27)

Down-regulated or lower (19):
- TAFA4 (TAFA chemokine like family member 4)
- DDX43 (DEAD-box helicase 43)
- PCDHB5 (protocadherin beta 5)
- FOXD3 (forkhead box D3)
- ZFR2 (zinc finger RNA binding protein 2)
- EYA2 (EYA transcriptional coactivator and phosphatase 2)
- RNF180 (ring finger protein 180)
- ANKRD30B (ankyrin repeat domain 30B)
- CGAS (cyclic GMP-AMP synthase)
- ASTN1 (astrotactin 1)
- RIPK4 (receptor interacting serine/threonine kinase 4)
- SIRPB2 (signal regulatory protein beta 2)
- TAFA5 (TAFA chemokine like family member 5)
- FOLH1 (folate hydrolase 1)
- YIPF4 (Yip1 domain family member 4)
- STS (steroid sulfatase)
- CLIC6 (CLIC family member 6)
- ARAP1 (ArfGAP with RhoGAP domain, ankyrin repeat and PH domain 1)
- ZNF329 (zinc finger protein 329)
